# LJP006 SKBR3 3H-AZD-7762-0.12

Organism: Homo sapiens
Source: Enrichr library LINCS L1000 Chem Pert
Set type: genes differentially expressed after treatment with a drug or compound
Resource: https://clue.io/

Up-regulated or higher (45):
F12, NFKBIA, MAFF, EMP1, PHLDA1, CENPE, MAGEA6, MAGEA12, CHN1, NPTX2, AURKA, EEF1A2, CCN2, MYC, RHOB, CD8A, IER3, ZFP36, PDGFC, PRR7, HBD, SIRT3, DUSP1, TBC1D9, CPB1,
SGK1, KLF10, XIST, NTRK2, ID1, MAGEA3, HMGB2, KRT14, WEE1, KRT6B, MMP9, CDH3, NRGN, RGCC, PRKCB, BZW2, AK5, SYT1, RGS1, LGALS3

Down-regulated or lower (33):
- AKR1B1 (aldo-keto reductase family 1 member B)
- MECOM (MDS1 and EVI1 complex locus)
- CLEC2B (C-type lectin domain family 2 member B)
- JCHAIN (joining chain of multimeric IgA and IgM)
- CLGN (calmegin)
- PRSS2 (serine protease 2)
- RPS4Y1 (ribosomal protein S4 Y-linked 1)
- ADH1B (alcohol dehydrogenase 1B (class I), beta polypeptide)
- EDEM1 (ER degradation enhancing alpha-mannosidase like protein 1)
- CDC42BPA (CDC42 binding protein kinase alpha)
- PBX1 (PBX homeobox 1)
- PDGFRA (platelet derived growth factor receptor alpha)
- ALOX5 (arachidonate 5-lipoxygenase)
- IFIT1 (interferon induced protein with tetratricopeptide repeats 1)
- UCHL1 (ubiquitin C-terminal hydrolase L1)
- TNFSF10 (TNF superfamily member 10)
- FAS (Fas cell surface death receptor)
- PPP1R3C (protein phosphatase 1 regulatory subunit 3C)
- LRIG1 (leucine rich repeats and immunoglobulin like domains 1)
- AKR1C2 (aldo-keto reductase family 1 member C2)
- CLU (clusterin)
- ABCA8 (ATP binding cassette subfamily A member 8)
- GRB7 (growth factor receptor bound protein 7)
- NBPF10 (NBPF member 10)
- PROS1 (protein S)
- HLA-DQA1 (major histocompatibility complex, class II, DQ alpha 1)
- RRAGD (Ras related GTP binding D)
- ADGRF5 (adhesion G protein-coupled receptor F5)
- HSPA1A (heat shock protein family A (Hsp70) member 1A)
- AKR1C1 (aldo-keto reductase family 1 member C1)
- KDM5D (lysine demethylase 5D)
- SLC2A5 (solute carrier family 2 member 5)
- AKR1C3 (aldo-keto reductase family 1 member C3)
